# LJP008 HEPG2 24H-UNC0638-10

Organism: Homo sapiens
Source: Enrichr library LINCS L1000 Chem Pert
Set type: genes differentially expressed after treatment with a drug or compound
Resource: https://clue.io/

Up-regulated or higher (126):
ABCC1, ABHD4, AKR1B10, AKR1C1, AKR1C2, AKR1C3, ALDH1A1, ALDOA, ALDOC, ATP6V0E1, BHLHE40, BHLHE41, BNIP3, BNIP3L, BTG1, CCND2, CD55, CD9, CDKN1C, CEACAM6, CES1, CLU, CRISPLD2, CTSL, CX3CL1,
CYP51A1, DAB2, DAPK1, DARS1, DEPP1, DUSP3, ELOVL6, ENO2, FADS1, FDFT1, FDPS, GBE1, GCLC, GPX2, HDAC9, HMGCR, HMGCS1, HSPA6, HSPB8, ICAM1, IDI1, IDS, IL32, IL6ST, JUND,
KCNMA1, KDM3A, KYNU, LCN2, LDLR, LMOD1, LPAR6, LPIN1, LRP10, LRRFIP1, MAFF, MAP3K5, ME1, MECOM, MEIS1, MLLT11, MMP12, MMP7, MSMO1, MVP, MXI1, MYH11, NCAM1, NDRG1, NEU1,
NOS3, NSDHL, ORAI3, PALLD, PAX2, PDZK1IP1, PERP, PIR, PPP1R15A, QPCT, QPRT, RAI2, RB1CC1, RBPMS, RDH11, RIPK4, RND3, RNF103, RRAS2, S100P, SC5D, SERPINE1, SLC44A4, SLC67A1, SLC7A11,
SMAD3, SPP1, SQLE, SQSTM1, SREBF2, ST6GALNAC5, STC1, SULT1A1, TACSTD2, TCTN1, TIMP1, TM4SF1, TM9SF3, TMEM97, TNIP1, TNS1, TRIM16, TSKU, TXNRD1, UCHL1, VLDLR, VNN1, WSB1, WT1, XIST,
YPEL5

Down-regulated or lower (93):
VSNL1, PHLDA1, PCLAF, UBE2C, EREG, DCN, MKI67, DLGAP5, HAL, NETO2, FKBP11, TK1, CXCL12, ENPP2, TPX2, EPHA4, RBP1, PLEKHJ1, ADI1, CTSK, PLK1, SMC4, SERPINI1, CCNA2, MYBPC1,
NREP, PRDX2, GINS2, PXMP2, CDKN2C, CDC20, TTN, F3, PPIB, CDKN3, P4HB, CKS1B, GPR37, MELK, TACC3, EZH2, HLA-DQB1, GGH, COL5A2, HMGA2, SKP2, PPIC, NUTF2, ID3, CHI3L1,
CA2, PSRC1, GAL, COL3A1, STMN1, MCAM, RANBP1, CDC42, CHEK2, CCNB2, TAGLN, ZNF22, TSPAN13, IFIT1, MAD2L1, ZWINT, TOP2A, LPL, BSG, BID, YME1L1, ISG15, BIRC5, PBK, BZW2,
COL1A2, SPRY2, SERPINF1, TRIP13, FABP5, NUCB2, TMPO, IFI6, CDC25A, TCFL5, EGR3, PPP1R14B, H2BC8, CDK1, RRM2, TENT5A, AP2S1, TYMS
